Gene set: Cohesinsa-1 Mark Promoters Boundaries GSE67892 1
Species: Homo sapiens
Database: Enrichr library RNAseq Automatic GEO Signatures Human
Study: GSE67892
Set type: genes differentially expressed between conditions of a GEO RNA-seq study

Up-regulated or higher (250):
IFI16, CD2, ADGRG6, CLU, MPEG1, C19orf38, FGD2, SP140, MAFB, PIK3CD, CD79B, PDLIM2, PSTPIP1, CD83, CXCL8, GBP2, ANXA1, VNN2, TNFAIP3, LILRA6, H2BC7, H2BC4, CDKN2D, ADAM19, GZMA,
LSP1, LCK, ARHGDIB, IL24, CAPN3, GPR183, IGKV1D-39, MS4A1, CHST13, IGLC2, HLA-B, KLF6, PLAC8, TMEM268, TCF7, ARL4C, SPOCK2, SLC15A3, TC2N, ZYX, NFKBIZ, CD1C, CRIP1, SPTBN5, BANK1,
IGKV3-15, SERPINB6, F13A1, ETV6, IGKV4-1, SELL, ZAP70, DTX4, TNFAIP2, H2AC18, NRGN, GATA3, LTA, GZMK, RAP1GAP2, HSPA5, LPCAT1, PSMB9, H1-4, CSRNP1, S100A12, HK3, KCNA3, VSIR, GADD45G,
MICAL1, BCL11B, PPM1F, H3-3B, CCR1, ZNF467, PLBD1, CD5, MX1, HLA-F, DUSP6, ARHGEF3, H2BC21, BEX5, NFKBIA, PLEKHO1, MCL1, SNN, HLA-DMA, ARHGEF40, AC007192.4, IGHV3-33, IRF7, OSCAR, H1-2,
FCER2, NIPAL4, PECAM1, LILRA5, CITED4, H2BC10, DNTT, WDR49, FOSB, PLCB2, RGS2, TBX21, NR4A2, MYLIP, TRAF3IP3, LST1, IGHG2, FCAR, H2AC7, PDE4B, TPPP3, GBP1, AL928654.7, HLA-DQB1, FRMD4B,
HLA-DMB, IGLC1, MAL, JUN, BCL2A1, OPRL1, CXCR2P1, KLF4, CEBPA, SERPINA1, HLA-DPB1, SIK1, OAF, HLA-A, CXCR4, JAK3, CLEC2B, SASH3, HCG4P11, RP11-162P23.2, PTGER4, PLK3, FLI1, VIM, RASGRP2,
SLED1, CD8A, HLA-DPA1, MYO7B, HCAR3, FCRL1, TREM1, CYBA, IGLV1-44, KCNH8, XAF1, PRAM1, IL16, TRIB1, HLA-E, NOTCH1, MYO1F, CDC42EP3, HLA-DOA, H2AC19, IRF1, GPR162, IGHA1, HAAO, H2AC21,
SETBP1, ARHGAP27, ITIH4, SLC2A6, CD74, LAT2, KLF2, RHOB, NINJ1, TMEM71, H1-10, ZNF503, NCF1, POU2F2, GLIPR1, RTL5, PDZRN4, H2AC17, CPNE2, PI3, SGK1, HCAR2, H2BC8, SOX4, LARGE2,
RP1-34B20.21, NCF1B, NPEPL1, IRF8, CD3E, GBP4, CD93, S1PR5, DCHS1, ATP10A, RHBDF2, IRF5, CD6, RP11-34P13.15, FOS, LAIR1, LIMCH1, HLA-C, H1-3, SH3TC1, EPSTI1, C5AR1, OAS2, KLF12, ZNF185,
KRT23, DUSP1, TFEB, CCL5, SRC, CIITA, PARVG, NLRC5, SPATA6, H2AC20, H2AC16, TUBA1A, APBB1IP, TAGAP, H2AC8, CH507-42P11.8, AKNA, TAP1, CETP, FGR, CSF3R, PTAFR, FCN1, HLA-DRA, SERPINB1

Down-regulated or lower (250):
A4GALT, ABCB10P4, ABCC4, ADAMTS3, ADD2, AFG3L2, AGPAT5, AGRN, AHRR, AMMECR1, ANK1, ANKRD18B, APOC1, APOE, AQP3, AQP7, ARG2, ARHGAP11A, ARHGEF37, ASPM, ATAD5, ATP5MF-PTCD1, AURKA, AURKB, BBS12,
BCAN, BCAR1, BRCA1, BTRC, BUB1, BUB1B, CABP7, CASP3, CBS, CCNA2, CCNB1, CCNB2, CCNF, CD70, CDC25C, CDCA3, CDH1, CDK1, CENPA, CENPE, CENPF, CENPI, CHMP1B2P, CISH, CIT,
CKAP5, CLCN4, CLIC2, CNKSR3, COCH, CPOX, CRYBA4, CTTNBP2, DAG1, DDI2, DHCR24, DLGAP5, DNAJA4, DYRK3, EDA2R, EIF2S2P4, ELOVL6, ENPP5, EPCAM, EPDR1, EPN2, EPS8L3, ERCC6L, ERFE, ERI1,
ESPL1, ESPN, FADS1, FAM20B, FBXO34, FDXR, FN3K, FRRS1, GAD1, GALNT10, GALNT5, GDF15, GFOD3P, GOLIM4, GPT, GSTM3, GTSE1, GYPE, HASPIN, HBBP1, HCN3, HDHD3, HES5, HES6, HJURP,
HLTF, HMBS, HSD11B2, HSPA4L, IL33R, IL9R, INCENP, IQGAP3, IRF6, JPH1, KCNK1, KEL, KIAA1586, KIF15, KIF18B, KIF2C, KIF4A, KIFC1, KIT, KLF1, KLHDC8A, KLHDC8B, KRT13, LANCL3, LBH,
LCLAT1, LEPR, LINC03040, LNX2, LONRF2, LPIN3, LRP11, LXN, MEIOB, MFAP1, MFHAS1, MGAT3, MICALL2, MINPP1, MKI67, MRAP2, MSMO1, MTUS2, NBAS, NCAPG, NCAPH, NCS1, NDFIP2, NFIA, NPC1L1,
NPY2R, NRCAM, NUP62CL, NUSAP1, NXF3, OSBPL6, OTOP2, OTUD7B, PAX9, PEDS1-UBE2V1, PEX12, PGRMC2, PHYHIP, PIP5K1B, PISD, PKLR, PLEKHH3, PLK1, PLS1, PON2, PPARA, PPP1R1B, PROS1, RAB6B, RACGAP1,
RAP1GAP, RCL1, RETREG3, RFESD, RGS16, RGS9BP, RHAG, RHD, RIMS3, RP11-119J18.1, RP11-598P20.5, RRAD, RSAD2, SACK1A, SACK1D, SACK1F, SCD, SEC14L2, SEMA7A, SEPTIN8, SHISA7, SIGLEC6, SLC10A4, SLC16A1, SLC1A5,
SLC26A2, SLC39A14, SLC43A3, SLC44A1, SLC6A19, SLC7A1, SLC9A2, SLITRK6, SMIM1, SNAP47, SOCS1, SOX21, SPATA32, SPATA9, SPC24, SPTA1, SPTB, SQLE, STC2, STEAP3, STK32B, STRIP2, TEAD1, TFRC, TGM2,
THRB, TIMP3, TMEM164, TMEM245, TMPRSS11F, TNXB, TOP2A, TSKU, TTK, TUBB2A, TUBB2B, TUBG1, TUBG2, UBAC1, UBE2C, UBXN10, UROS, UTP14C, VWA5A, WNK3, XK, YPEL4, ZHX3, ZNF175, ZWINT
